# BRD-K68937877

Organism: Homo sapiens
Source: Harmonizome dataset LINCS L1000 CMAP Chemical Perturbation Consensus Signatures
Set type: small molecule perturbation
Association: gene-small molecule associations by differential expression of gene following small molecule perturbation
Measurement: gene expression by L1000 assay

Increased expression (12):
SYT11 TCF7L1 MSTN RAPGEF3 PYGL ZBED4 HAUS6 PSTPIP2 RFXAP ILKAP RAB33A MYOZ3

Decreased expression (15):
CHMP4A, LSM5, NUSAP1, MEF2C, GSTA3, COPB2, PIK3C2G, NGRN, RUBCNL, FCMR, NEDD8, CSPG4, TSPYL1, BANK1, FABP6
